# Circadian Genes From WT Mouse Striatum GSE151565

Organism: Mus musculus
Source: Enrichr library HDSigDB Mouse 2021
Set type: gene signatures collected for Huntington's disease research
Resource: https://www.hdinhd.org/

Genes (1416):
Klhdc9, Acadm, Pten, Sys1, Eva1a, Slc25a28, Efcab5, Ap5m1, Cebpg, Cables1, Tek, Ccdc9b, Hsp90b1, B3gnt9, Creb5, Acp6, Dhdds, Ltn1, Rhod, Pole3, Etv5, Cd22, Ahr, Hspa5, Pycr2,
Ppil2, Trdmt1, Rsad2, Cct3, Pigg, Atp6v0c, Mtrf1, Cysltr2, Trmt44, Afap1l2, Cspp1, Rec8, Arpc1b, Flywch2, Pdia6, Sack1d, Cnpy4, Capn3, Ccdc66, Crip3, Rpap3, Mpi, Pkp1, Meiosin, Arhgef33,
Tmem278, Tax1bp1, Ahsa1, Hnrnph2, Derl2, Dnase1l2, Lap3, Lamp1, Mettl16, Pla1a, Creld2, Slc31a2, Gabrb1, Slc25a10, Slc1a7, Pik3ip1, F3, Ascc3, Lgals7, Cyyr1, Proser3, Cacna2d4, Rbbp5, Lekr1, Actr8,
Arrdc3, Smarcad1, Rbm15, Zbtb25, Xpnpep3, Npb, Apcdd1, Cnot2, Nrarp, Uri1, Rgn, Sft2d1, Top1, Csrnp1, Prpf18, Map2k5, Tmbim1, Sgms1, Txnip, Ythdf1, Tnfaip6, Otud1, Cpox, Tk2, Uba6,
Prr5l, Plekhb1, Slc16a6, Dusp11, Slc9a9, Lsm14a, Rsrp1, Klf2, Ggps1, Fkbp4, Ebna1bp2, Mpg, Ncaph, Ing1, Kcne4, Hepacam, Rbm46, Pde8a, Rhog, Ctla4, Fbxo24, Cars2, Htra1, Spata24, Zcchc7,
Abcb7, Fes, Exoc4, Efhd1, Cep95, Akt1, Gdap2, Trpm4, Asb18, Tmem18, Vpreb3, Fzd2, Steap4, Spdl1, Tardbp, Hsp90aa1, Hltf, Nkpd1, Slitrk2, Mocs1, Klf11, Cd300lb, Gigyf2, Deaf1, Pstk,
Hsph1, Calr, Hmgb3, Sap18, Nck1, Slc25a44, Slc4a1ap, Zkscan3, Bcl6, Nedd4, Fbxo2, Trim9, Dnajb4, Mfsd11, Sh3bp2, Zfr, Cyb5r2, St13, Pax1, Trim16, Ddx49, Mettl17, Zranb1, Septin1, Tspan2,
Cldn14, Nxpe4, Pla2g4e, Ddc, Snrnp48, Cnp, Fam174b, Myadml2, Nsun6, Rpusd3, Chic2, Ptpn2, Ift80, Mrpl2, Nudt8, Gpr75, Tll1, Slc25a45, Rhot1, Ess2, Clgn, Prpf4b, Cpxm1, Plpp2, Dph5,
Dhx15, Gipr, Sacs, Atpaf1, Tma16, Lin9, Ramp2, Sat2, Rfx8, Slc7a11, Tcaf1, Rerg, Fam107a, Amd1, Vps37a, Spink8, Cetn3, Cd93, Mxd4, Tor4a, Sass6, Mex3c, Btf3l4, Nsrp1, Grwd1,
Zfp64, Man1a2, Pmf1, Rtca, Ppfia2, Dmap1, Smarca2, Wdcp, Ccbe1, Cpsf6, Ip6k3, Necap2, Carhsp1, Sugp1, Rnf217, Tmc6, Fam3a, Cldn5, Bfsp2, Sec14l2, Jmjd6, Thnsl2, Clk1, Mecr, Nagk,
Kcns2, Slc2a9, Mmp24, Zscan22, Wars2, Cryl1, Acrbp, Abhd4, Prxl2c, Mcm3, Pcif1, Parl, Abra, Slc15a3, Efnb3, Dusp26, Ccnjl, Bdh1, Uba7, Upf3a, Cd33, Cgas, Gltp, Nmt2, Dsel,
Ppef2, Tcp1, Lrrc8d, Trmt13, Slamf9, Pccb, Sap30, Phospho2, Txndc5, Dok7, Spon2, Tbxa2r, Snx22, Ppif, Hspa4, Prkn, Tnni1, Hspb6, Dbp, Nkapl, Xbp1, Mycl, Krit1, Mapre2, Surf1,
Mcm9, Mpzl1, Ada, Srsf10, Ccdc22, Rbm41, Casq2, Farp2, Rbm11, Dtd2, Dync2i2, Fpgt, Abhd17b, Foxs1, Sdcbp2, Paqr4, Dsn1, Cldn11, Chst12, Atpsckmt, Cela1, Ift122, Ap2b1, Rtp3, Alg13,
Srrt, Polr3e, Ulk3, Topors, Galnt15, Gjc2, Noxred1, Cyth1, Eml2, Zglp1, Trmt1, Api5, Rasa2, Plin3, Pnkp, Nkx6-2, Plcd1, Lman2l, Clp1, Tmem252, Cbx1, Sowahb, Ppia, Olfml2b, Zdhhc9,
Cdh7, Smg1, Ppp2r5b, Vsig10l, Cadm4, Noct, Ccdc74a, Tfrc, Lfng, Tial1, Aspscr1, Tppp3, Xpo1, Crtac1, Phpt1, Abhd11, Tubd1, Aoc1l1, Nrbf2, Nosip, Psmf1, Prdm15, Alx4, Tacr2, Gpt2,
Cdkn1b, Card9, Flt1, R3hdm1, Haus4, Me2, Rbm45, Dhcr7, Klf7, Taf4b, Kansl1l, Fkrp, Get4, Septin4, Gpn3, Eme2, Slc38a2, Nde1, Micall2, Usp15, Cbll1, Nmb, Coq6, Fzd3, Eny2,
Vstm5, Slc25a19, Pou2f3, Fkbp5, Mobp, Soat2, Slc2a1, Dolk, Hspd1, Pecam1, Slc39a2, Osgin2, Ccn5, Zkscan2, Noa1, Fbxo7, Arpin, Procr, Neurl3, Pcdh12, Pla2g3, Ppil4, Lta, Kdm7a, Ints8,
Ccdc191, Ccdc87, Kansl1, Fbxl7, Wrap53, Plaat3, Bnip2, Slc49a4, Relb, Hsd17b1, Tpst2, Tmem175, Irak1, Aqp9, Mcmbp, Nr1d1, Il18r1, Rnpep, Lad1, Ranbp3, Srsf3, Glul, Il1b, Ap1s3, Sytl2,
Chordc1, Trib1, Kpna1, Galm, Fos, Gng8, Cd46, Vipas39, Bin1, Herpud2, Hexim1, Noc4l, Fam135b, Ncoa5, Utrn, Txnrd3, Ciart, Hsf1, Thbd, Wbp2, Ttc14, Tcerg1, Med14, Creb1, Nrcam,
Thoc3, Mrps26, Arhgef16, Pygo2, Ppp1r3c, B4galnt4, Smim1, Psma7, Ap3m1, Wac, Nadk, Casp7, Htra2, Cnot4, Pskh1, Mepce, Tnfaip2, Ano4, Sigmar1, Atad2, Pde4c, Larp6, Rnd3, Tmem64, Tecrl,
Trub1, Klhl34, Usp33, Phgdh, Sstr2, Tmem125, Pex5l, Tkfc, Mad2l2, Plekha3, Lims2, Chfr, Rbm14, Cebpz, Mgmt, Snap29, Gpr37, Fibp, Zfyve1, Mccc2, Btaf1, Ankrd45, Bbs12, Sphk2, Tmem45a,
Pdgfc, Rfx2, Disc1, Cimap1c, Hmox1, Ttc27, Gna11, Ric8a, Pigs, C1qbp, Cdc7, Fpgs, Tsc22d3, Tesk2, Zbtb22, Prokr2, Myo1a, Tbx2, Rassf7, Qpctl, Mri1, Ddrgk1, Thtpa, Slc8a3, Mcl1,
Zfand1, Esco1, Cass4, Nacad, Bhlhe41, Abcg2, Slc40a1, Fam78b, Rnf6, Rbm18, Shank2, Opn4, Gab2, Caprin1, Lctl, Umps, Sdsl, Plin4, Ccn2, Arc, Vil1, Slc25a47, Emsy, Pgap2, Kdm4d,
Vegfb, Ppihl, Mat2a, Phf7, Ccs, Prelid2, Polr3h, Eif4g2, Ngdn, Slc25a33, P2ry2, Lratd1, Bckdha, Nlrc5, Dnph1, Itgad, Vegfa, Stard3, Aire, Pisd, Adrm1, Reps2, Fbxo6, Il12rb1, Pcgf6,
Golph3, Gabpa, Borcs5, Ddx56, Irf2bp1, Acer2, Haus1, Zbtb40, Blm, Hgsnat, Agtpbp1, Fech, Ccl17, Fahd2a, Slc7a5, P2rx1, Cp, Muc4, Mknk1, Mvk, Dnajc28, Alkbh3, Rhbdd3, Gnai2, Cggbp1,
Msrb3, Naglu, Rab44, Crk, Ing3, Wwtr1, Tinf2, Tra2a, Slc25a13, Plpp3, Cdh5, Srfbp1, Sdc4, Nos3, Pcdha11, Smim3, Mbp, Tsr3, Pex14, Cog6, S1pr4, Itga1, Psmd9, E2f4, Cry1,
Pbx1, Srsf2, Slc35b3, Mettl22, Ccdc13, Rpgrip1l, Tob2, Cndp2, Bckdk, Dffb, Slc52a2, Pth1r, Tmc8, Hapln2, Rnf114, Scn2b, Gpbp1l1, Enc1, Dusp16, Itgb4, Ino80c, Casp9, Eif2ak2, Fkbp10, Rmnd1,
Tas1r1, Pias2, Eif4b, Zswim3, Tubb4a, Tekt5, Ccnl2, Pim3, Tsga10, Exd2, Syt15, Lox, Zfyve21, Odc1, Sox9, Ccpg1, Ddit4, Ocln, Hsd11b2, Srsf1, S1pr5, Tmem141, Sfpq, Xpa, Ahrr,
Agfg1, Pfn4, Alad, Uap1l1, Tmtc3, Adipor2, Tfe3, Map3k19, Lpcat2, Gins2, Cercam, Serpinh1, Egr2, Hnrnpll, Mamstr, Puf60, Gja4, Aldh9a1, Mcat, Spag1, Park7, Fam228b, Spire1, Aqr, Hadh,
Rhob, Wfikkn1, Tmem273, Mtmr2, Il33, Trmt1l, Hspb1, Cenpb, Gpbp1, Mtfr1l, Gpr179, Mss51, Selenbp1, Ninj2, Fam222b, Hnrnph1, Tmem198b, Bub3, Rbl2, Htra3, Mmp14, Rbm10, Psmc3, Slc8b1, Snx16,
Sirt1, Prcc, Gon7, Opalin, Rbm6, Ccdc137, Pex10, Sike1, Tab1, Borcs6, C4b, Clk3, Heca, Ints10, Plekhg4, Swt1, Prr5, Elmod3, Sema4b, Trim17, Miip, Kcnj8, Snx14, Bdp1, Spata19,
Dnajb1, Sh3kbp1, Pi4kb, Eif5, Srsf6, Mkks, Tada1, Fubp1, Pnpo, Dnajb5, Exo1, Pnpla2, Nxf1, Spocd1, Tcaim, Wnt7b, Gabra2, Scamp2, Nasp, Idua, Naa35, Adamts20, Kdr, Cnpy3, Mmrn2,
Misp, Phf3, Chst7, Frat2, Ago4, Bmpr1b, Thap2, Mcam, Tspan4, Ranbp2, Rft1, Cdnf, Net1, Aldh3b1, Itga10, Otud6b, Adam19, Tm7sf3, Cpsf4, C8g, Mal, Atp10b, Olig1, Grhl2, Npnt,
Nol4, Irf9, Bcl6b, Fmr1, Rhbdd2, Spice1, Frmd6, Iws1, Senp8, Qtman, Tiparp, P3h4, Gamt, Papola, Katna1, Sspn, R3hcc1, Brd2, Tmem33, Stau1, Zmym2, Impg2, Numb, Fbn1, Cobl,
Gas2l3, Repin1, Lrrc14, Ythdc1, Ctso, Eif6, Nol3, Ap3b1, Smc2, Ddb2, Taf8, Dnajb11, Fggy, Nkain1, Mvb12a, Capns2, Srbd1, Upf2, Eif2b4, Crlf3, Gtf3a, Thbs1, Pkd2l1, Fance, Rcc1,
Haghl, Txlng, Haus5, Ttyh2, Il17rb, Gbp2b, Csrp1, Hnrnpa2b1, Uvssa, Atg12, Syt4, Maf, Coro1b, Tubgcp5, Gpr62, Crybg2, Tbc1d8b, Vstm4, Grk5, Snapc3, Bclaf3, Atp8b1, Rsrc2, Zbtb16, Natd1,
Rnps1, Nfkbil1, Cdk5rap3, Hcn2, Usp30, Ctsf, Primpol, Vps13a, Pecr, Med1, Ephb3, Cdcp1, Actg1, Rexo4, Tspan9, Capn10, Mpdu1, Spata7, Oscar, Acox3, Ptger1, Fam204a, Mfsd2a, Myo1d, Hhipl1,
Mark3, Fmo2, Chadl, Ncf1, Rnf32, Btbd16, Mog, Klhdc8b, Cdc42se1, Nsun3, Dennd1c, Lurap1, Adap2, Rin2, Tdp1, Phip, Slc5a3, Pcgf3, Xkr5, Slc26a1, Trip4, Srek1, Slc75a1, Brat1, Pdlim2,
Bmx, Unc119b, Srpk1, Marveld1, Mpo, Dnd1, Cfp, Mgme1, Prss53, Rnf26, Ttc9c, Mamdc4, Plbd2, Prdm10, Aspa, Tra2b, Bbof1, Prob1, Cdk5rap1, Appl1, Elovl1, Hspa1a, LTO1, Ptgr2, Arhgap29,
Stk40, Trpt1, Dnaja4, Rnf168, Ctnnbl1, Map2k7, Rbm3, Cnot3, Taf5, Sfrp5, Cd300e, Hes6, Ccdc51, Srd5a1, Hsp90ab1, Rarres1, Ppp1r18, Cacna2d1, Eif3f, Stt3b, Litaf, Stxbp4, Tubgcp2, Rbfa, Bcas1,
Fabp7, Mapda, Hacl1, Nmral1, Fndc3b, Gprc5d, Nr4a3, Tex52, Slc2a8, Pdia4, Nfe2l2, Tmeff2, Tubgcp4, Rhbdl1, Cdc5lrt1, Rad54b, Zdhhc8, Vtn, E2f2, Dnai4, Spsb1, Dusp6, Ubiad1, Cth, Mettl3,
Zbtb46, Fen1, Ccl22, Ankrd13c, Parn, Pcgf2, Thrap3, Klf15, Tmem19, Rprd1b, Slc16a1, Pnkd, Ubxn1, Rnf216, Arid5b, Ift52, Slc4a7, Foxo4, Klhl40, Mxi1, Map3k6, Ikbip, Prr18, Pram1, Trps1,
Wscd1, Snapin, Mllt3, Eif2b3, Armcx5, Gk5, Smim13, Vopp1, Arrdc2, Chst3, Aass, Pdia3, Caap1, Amdhd2, P4htm, Pcdhb18, Cracr2a, Spty2d1, Tnfsf10, Cygb, Galk1, Galns, Msto1, Homer3, Chgb,
Nfya, Rhpn2, Arl2, Rint1, Pgm5, Spred1, Fosl2, Tead3, Cpm, Psmd11, Col2a1, Spdef, H4c2, Slc25a11, Eif4a3l1, Alg5, Tepsin, Gabrr2, Galnt6, Atp13a5, Lgalsl2, Tll2, Hmga1, Slc19a3, Ccdc117,
Spns2, Hspa4l, Sgk1, Sdr42e1, Tdrkh, Far1, Ifit3, Poglut2, Hcar1, Pold2, Crem, Vti1a, Rrp8, Zfand2a, Qtgal, Ccdc116, Rab34, Tada3, Eif1ad, Copb1, Rasa1, Prss23, Daxx, Ttc4, Snupn,
Gas1, Phtf1, Mpst, Tm6sf2, Qdpr, Nprl3, Sp100, Plekhf1, Max, Sdf2l1, Sclt1, Aplp1, Tbx6, Arl6ip6, Uqcrc1, Ggcx, Srsf7, Pcmtd2, Avil, Stxbp3, Egfl7, Tnfrsf25, Gstt2, Mthfd1l, Isg20l2,
Zswim7, Tmem81, Spaar, Il15ra, Cd180, Rbks, Tns2, Npepps, Tcf15, Sapcd2, Tbck, Strbp, Dedd2, Fem1c, Slc39a10, Clock, Cox7a2l, Xdh, Strn3, Zbtb26, Edn3, Insig2, Lrrc32, Mtrr, Nfia,
Acr, Prkag2, Aspn, Kctd13, Xrcc3, Birc7, Rnf208, Tox4, Cldn12, Adam8, Rab4b, Tmem129, Ppbp, Narf, Nfkbia, Atp6v1e2, Pigz, Ddr1, Arl6ip4, Bcat2, Dok3, Dlx1, Edem2, Clasrp, Chuk,
Rngtt, Slc6a8, Syt3, Cldn20, Fut10, Prkab1, Zbtb2, Slc25a1, Erlin2, Slc7a6os, Azi2, Cavin2, Ccar1, Aaas, Pkmyt1, Upk1a, Tprn, Itpk1, Rasgrp4, Slc26a8, Slc25a29, Lefty1, Synj2bp, Spx, Pola1,
Zfp36l1, Nr1h3, Ip6k2, Adam10, Zdhhc4, Ssr4, Sult1a1, Smim20, Osmr, Pofut4, Apmap, Cbfa2t3, Kbtbd7, Mmaa, Mfap3, Ak6, Fastkd5, Tcta, Tob1, Frmd8, Zwilch, Shisa4, Pus7, Tmem39a, Entr1,
Acsf3, Kat8, Nes, Pms2, Hspa1b, Map3k5, Sgk2, Eri1, Ushbp1, Cul3, Hspa8, Rnase13, Cln8, Fam133b, Zcchc24, Dclre1b, Tnnc2, Tmem220, Stk4, Chka, Paqr5, Wdr47, Abcb8, Ifi44, Cep76,
B4gat1, Cln6, Mpl, Zbtb1, Mcoln1, Cog4, Nxn, Smox, Grhpr, Cers2, Zcchc3, Pipox, Pnpla8, Tmem185a, Ceacam2, Dlx2, Banp, Smpd4, Vps53, Bud13, Ntng2, Arhgap27, Hif3a, Dhfr, Cirbp,
Eml1, Lsp1, Rai2, Nop53, Brms1l, Ing2, Usp45, Ankrd13a, Asf1b, Arsg, Papolb, Mdh2, Tmem165, Ptpn13, Mettl6, Nubp1, Them6, Eed, Mx2, Ppp1r3e, Dpf2, Dusp15, Slc2a4, Cdk20, Errfi1,
Tlr3, Bcl2l1, Mag, Tnfrsf19, Poldip2, C8a, Usp21, Prpf3, Coro1c, Slc35b2, Fbxo30, Fbxl4, Ahnak, Lgi3, Smarce1, Dkk2, Mroh5, Rtkn, Rccd1, Rad18, Slc18b1, Slc45a1, Gstm4, Itk, Parpbp,
Slc6a13, Elavl1, Spata1, Fbxo3, Tacc3, Bcl2, Podxl, Ttc9, Bach2, Fbxo11, Ralgds, Ptpn12, Tmem203, Trpv3, Rhou, Tasor2, Sorbs3, Csf1, Prmt5, Foxred1, Fam124b, Nscme3l, Pmp22, Nfil3, Aftph,
Taf3, Sirt6, Cd81, Dmtf1, Cnga4, Tspan32, Slc33a2, Alg8, Dhodh, Odad3, Arhgap23, Trarg1, Cyb5r3, Ppig, Fam114a2, Ttc38, Rnft1, Nufip2, Rab3ip, Tspan5, Ppp4r2, Uhrf2, Rock2, Zc3h8, Osr1,
Selenov, Psd3, Tnfrsf11a, Slc34a3, Kirrel2, Samtor, Hsf2, Sox21, Bmf, P4ha1, Adamtsl4, Ryk, Tmprss5, Rbm28, Fxr2, Pllp

Study: GSE151565
